CPC006 CL34 6H-piplartine-10.0
Homo sapiens, Enrichr library LINCS L1000 Chem Pert

Set type: genes differentially expressed after treatment with a drug or compound
Resource: https://clue.io/

Up-regulated or higher (121):
AASS ACTG1 ADH5 AICDA AKAP13 AKAP8L ALOX5AP ANK2 ANKRD12 AP2S1 APEH APOE ARHGAP33 ASMTL ASRGL1 ATN1 ATP6V0E1 AURKA BCL6 BMP3 BOP1 BSPRY C11orf71 C2orf68 C2orf72
C5 CA12 CACTIN CAPRIN1 CASP6 CCDC59 CCKBR CCR9 CD1B CD24 CD44 CD84 CEP68 CLCN4 CLOCK CLU CNTN1 COCH COPZ1 DICER1 DOCK6 DTL DTNA DUSP6 EDA
EI24 ENSA ETV2 FOXC2 GOLGA2 GRN HAVCR1 HAX1 HBB HEMK1 HNF4G HRC HSP90B1 HSPH1 IGFBP1 IGHM INVS IQGAP1 ITGB3 JPT2 KCNK5 KCNMA1 MARS1 MIA2 NABP2
NFKBIA NPRL2 NR2F6 NREP NRF1 NUDT21 P4HA2 PATJ PHGDH PKP3 PMPCA POLD4 POU3F2 PPFIBP2 PRCP PTK2B PTMA PTPN21 REEP5 RNF34 SH3BP5 SLC25A13 SLC27A3 SPACA9 ST3GAL6
SYNGR3 TBC1D9B TBX10 TP53BP1 TWF2 UBE2C UBQLN2 ZNF329 ZNF586 ZNF783 ZNF787 ZNF79 ZNF93 ZNHIT1 ZNHIT2 ZNHIT3 ZNHIT6 ZNRF4 ZRSR2 ZSCAN12 ZSCAN16

Down-regulated or lower (66):
ABCA5, ABCA6, ABHD2, ADD3, AKR1C1, ALG8, ANXA2P3, APOC4, ARMH3, ASF1B, ASGR2, ATP6V1D, AZI2, BLK, BRCA2, CCDC33, CDK9, CHD3, CHERP, CHIC2, CHKB, CHL1, CLPP, CRYZ, CTSD,
CYB5R4, CYFIP2, DAXX, DHX9, DIAPH2-AS1, DPP6, DSP, DUSP7, EFHD1, ELK4, ETV4, FXR1, GABRA4, GFRA2, GFRA3, GM2A, GRB10, GRIA3, HACD3, HAND2, HIKESHI, HLA-DRA, HNRNPH2, HNRNPL, HS3ST1,
IQGAP1, JADE2, LIPA, LPGAT1, OXA1L, PAK6, RAB27A, RFX5, SESN1, SINHCAF, SLC25A14, SMNDC1, STAT5B, THNSL1, TNFRSF21, TXNL4B
